Organism: Homo sapiens
Source: Enrichr library LINCS L1000 Chem Pert
Set type: genes differentially expressed after treatment with a drug or compound
Resource: https://clue.io/

Up-regulated or higher (140):
KCNJ12, DST, PSEN1, FKBP3, ALMS1, RAB3GAP2, HLA-DRA, KIF18A, SYNRG, TEDC2, ST8SIA3, ISOC1, XK, TAF7L, ADAMTS8, LILRB3, COPZ2, MEIS3P1, CDC14B, CBLL1, LINC00115, CSF2RA, ATP6V0E1, RENBP, ANGPTL2,
DIPK2B, NPAS1, KIF17, NOLC1, COCH, PTPRC, ATP6V1D, DPF2, KIR3DL1, GINS3, DCLK1, ETF1, HNRNPA3, KCTD12, ARHGDIA, NOX5, NBR1, INE1, HUS1, ATP5ME, CXCL5, WASHC3, CA12, EDA, NPM1,
FYN, CYP1A2, ZNF432, APOE, TCP10L3, CDKL3, NAXD, GBE1, APMAP, BABAM2, RAP2A, AURKA, KAZALD1, PLS1, EIF2D, CRISP1, NR4A3, LAMP2, GADD45A, IGHM, KAZN, ARHGAP28, OTUB1, NUDT7, ENPP1,
IL22RA1, CYP2U1, PGM1, PRKCQ, IRS1, ZNF586, MTMR7, TCF12, ITGBL1, BEX4, NCR3, C11orf71, MTERF3, ERBB3, BLTP2, LTBP4, CMPK1, PLPBP, RETREG2, HYOU1, BEST2, PROS1, PRCP, OPCML, IL16,
CCDC144A, ARF3, ARID1A, CYP2R1, MELK, APBB2, CTSS, ADAMTS7, FBXL12, IFT81, ATRX, ATP6V1F, LHCGR, COPS8, CD93, CHRDL1, DSG2, HSPH1, TMEM97, ENDOU, GNG5, DUSP1, CCNA1, JUN, NPHP4,
PTPRF, TDRD3, PMVK, BATF, CAPRIN1, FRMPD1, LAT2, GALNT3, PLEKHH3, BAX, GOSR1, KDM6A, CNNM3, GOLGA1, CPOX

Down-regulated or lower (103):
FGA, ATP6V0C, CAPZB, CUL9, EIF5B, CCNH, RAC2, CADM4, CD7, STAT5B, ATP2A3, USP14, NUS1P3, CROCC, GGCX, ATP9A, ELF5, ALX3, HRC, TNPO2, CNPY2, AASDHPPT, RB1, GABRR2, ADD3,
ELK4, CISD1, CRBN, ATP6V1C1, GAA, KNG1, LYRM1, ASMTL-AS1, SH3BP5, CCL5, BLK, ARIH2, CD28, JPT2, CHD3, JMJD6, CIAPIN1, HLA-DRA, RFX5, GET1, UBE3C, BCR, BMP7, HHLA1, TMCO1,
ABHD2, GAPDH, GTF2H5, HLA-DMA, CLEC4M, ADM, MYL9, ARID5B, DMAC2L, NPR2, EPHB1, DOK4, ASMT, CSPG5, GHITM, DSP, FAM149B1, MNAT1, NUSAP1, ATP6V0E1, OXA1L, ELAVL1, RECK, DNAH9, CASP3,
L1CAM, TRMT5, BIRC3, AQP9, BAHCC1, AGXT, TCERG1, ARL3, ACVR1, BLZF1, PCM1, DNAJC9, DDX3X, ALDH3B1, AIMP2, DEGS1, DAXX, FAM222B, MAPKAPK2, ALMS1, GNPDA1, FAM50A, CHMP1B, TMPRSS3, C6orf62,
EPRS1, ARHGAP25, TP53BP1

Set: CPC013 HA1E 6H-BRD-K64606589-10.0
